Organism: Homo sapiens
Source: Harmonizome dataset LINCS L1000 CMAP CRISPR Knockout Consensus Signatures
Set type: gene perturbation
Association: gene-gene associations by differential expression of gene A following perturbation of gene B
Measurement: gene expression by L1000 assay

Increased expression (250):
CHEK2 MAP7 HBB CA2 SELENOP CEACAM5 PUF60 ENPP2 PLA2G2A SDC2 TMEM176B TMEM47 PPARG IMPA2 LPAR1 NEBL BAALC NNMT PTK2 ADIRF FAR2 PSD3 FABP7 CXCL14 TMEM176A
NRN1 CYB5A FZD5 STOM ABCA8 HILPDA GLUL FBLN5 ADAM28 KRT20 HOPX ACKR3 MAP2K6 SLC1A1 SLC27A2 CLU ALDH5A1 CARMIL1 RAPGEF5 RBM3 KHDRBS3 TMEM100 GMDS S100P SCRG1
TFDP1 FOXG1 RETREG1 RNASET2 RMND1 HPGD SPINK5 CKS1B LGALS4 CRIP1 AGTR1 GPR37 EGLN3 TFF1 MUC2 SCD ACAT2 SMAGP SYBU ETNPPL TFPI CD99 TCIM CYFIP1 FCGBP
RHOA FABP5 CTSC PCSK1 CYP3A5 PSAT1 ITM2C SPINT2 SLC35A5 CLCA4 EIF4EBP1 UQCRC2 AQP4 EIF2S3 FERMT1 ADH1C HSP90AA1 HMGB3 MRPL42 GCK PCK1 CBX1 ABHD6 LACTB2 FHL1
ECI2 CCN2 CDO1 CLIC5 SPARC BIRC5 TSPAN13 OIP5 ATP5F1C RIDA SPINK4 SKAP2 CPA3 TFF3 SLC16A1 ANOS1 CCNA2 TPM4 SKIC8 CALML4 L1TD1 PBK DNASE1L3 APOO PSMC3
AUTS2 POLE2 CD52 BANK1 SLC15A2 PLP1 HOXB7 CLCA1 HMGB1 SPRR3 IDI1 PLK1 HSD11B1 MAB21L2 TSPAN6 TUBB2A SRPX2 MS4A4A TSPAN8 ATG5 ADH5 ANG RAB40B BIN1 COQ8A
DLGAP5 C8orf33 GSTA4 LARS1 ESRP1 MYO5C TMEM14A ACE2 PLPP3 ACOT7 SNX11 NUDT21 SGPP1 MAN1A1 NAE1 SERPINB6 NTRK2 GALNT12 CDCA4 ENPP4 LANCL1 EIF1AY PDSS1 TXN MMP10
FABP1 QKI GCA CXCL6 PLTP CEP15 HSBP1 RNASEH2A TPBG TPM2 DAPK1 GUCY2C GGH IGFBP2 CD59 CHMP1B NTS AOC1 CD81 MGST3 GPM6A KRT13 DDAH2 LEFTY1 MREG
PKP2 SPC25 CFD FLT3 AKAP7 ASPH GPX2 FSCN1 FCGRT RSL24D1 TBC1D31 ETS2 SCAMP1 RBBP4 CXCL5 DENND3 ENO1 CIT CDC123 CLDND1 ALDH1A1 SLC17A3 TCP1 UGP2 RCN2
PEX2 THY1 GLIPR1 YIPF5 MRPL19 CNOT8 SPARCL1 ASF1B FGFR3 ID2 RPA3 UGT2A3 HS3ST1 CH25H PECR CTNNA1 SLC4A4 NUP37 CPS1 CIAO3 NAT2 HMMR MCM5 SUMO3 AK1

Decreased expression (250):
PEG10, LCN2, TRIB2, TIMM22, CFB, LEF1, BST2, KRT14, GLOD4, NXN, GOLGA8A, PLK2, IFIT1, ISG15, PDZK1IP1, HSPA1A, PLAAT4, MEIS2, IFI44L, NIBAN1, CRISP3, CHI3L1, MLPH, AZGP1, PDGFC,
COL9A2, AMIGO2, SFRP1, CTSA, STAT1, CXCL10, MX1, LGALS3BP, PIEZO1, GLS, VTCN1, STK26, DEGS1, IFI6, CLGN, JCHAIN, MMP7, NCAM1, SERPINB2, SCPEP1, IFRD1, IPO13, HDAC9, TNFSF10, HERC6,
CCL5, CTSH, FTH1, GADD45A, SCGB1D2, SMURF2, KANK1, WT1, IFIT5, PARP12, AKAP8L, CD38, PRG2, CYP1B1, TGFB1I1, ABCC10, SDC3, NAV2, SCGB2A2, ZFP36L1, SCG5, SCGB2A1, CDC42EP3, PLXNB2, CXCL9,
SCN3A, IFI44, PTK2B, DNAJA3, GBP1, ELF4, ALB, MX2, KRT23, INPP4B, CTSD, SUCO, IFI27, TACSTD2, PROM1, KLHDC10, SMTN, ZSWIM8, IFIT3, MYH10, SOAT1, RPS27L, ARID4B, DYNLL1, TNFRSF25,
SAFB2, IRF9, STK10, IKBKE, RRAGD, QPCT, SEC24A, SVIL, TGFB1, PCP4, NUPR1, OSBPL10, RALA, TES, IER5, SCUBE2, DPYD, NUAK1, NVL, ZZEF1, BAMBI, CHST12, PNMA8A, AP3D1, MXRA5,
GNAS, SNAI2, RIPOR2, STK38, NOTCH1, KLHL21, ENAH, KLK2, MAPKBP1, CROCCP2, CDC34, ZC3H12A, BIK, DCT, PLXNC1, KLF2, PICALM, KDM5A, RAP2C, GNA11, GAPDH, UBR4, ESR1, UBE2L6, CXCL11,
NADK, ZEB1, PEG3, PDLIM4, PDPK1, JAG1, MYOF, PYCARD, RNF40, OAS2, ZNF593, KLK3, SMAD7, SLC7A8, APBA2, TAP1, CASP10, HIP1R, USP47, KMT5B, RBCK1, CLCN7, ZNF512B, BAZ2B, P4HTM,
MPPED2, MED13, TLN1, ANAPC2, SOX9, VAMP2, PLEKHM1, INTS6, TNFSF4, G0S2, LDOC1, EHD1, NACC2, IGF2R, SRSF11, TFPI2, CDK13, FAM117A, CKAP4, KAT2B, NOTCH2NLA, REXO2, DDX42, MINK1, IFIH1,
STAG2, LYPD1, ACP3, HERC5, CHST2, MB, FAM50A, SPRY1, ZMPSTE24, FHIT, PI4KB, VEGFA, ACADVL, PPP1R15A, PRKCI, MAP4K5, PRKAR2B, EXOC7, TLK2, CITED1, ARL4A, EXT1, UROD, RERE, RRBP1,
KLK5, COL4A5, USP3, TOP1, LTF, PRAME, ZC3H11A, TYMP, GSDME, POU2AF1, MT1X, S100A11, TXLNA, EGF, PSTPIP2, NOTCH2, REPIN1, ACSL1, FAM193B, MITF, CEBPB, OXTR, SMG7, XAF1, IRS1

Set: TTR
transthyretin. This gene encodes transthyretin, one of the three prealbumins including alpha-1-antitrypsin, transthyretin and orosomucoid. Transthyretin is a carrier protein; it transports thyroid hormones in the plasma and cerebrospinal fluid, and also transports retinol (vitamin A) in the plasma. The protein consists of a tetramer of identical subunits. More than 80 different mutations in this gene have been reported; most mutations are related to amyloid deposition, affecting predominantly peripheral nerve and/or the heart, and a small portion of the gene mutations is non-amyloidogenic. The diseases caused by mutations include amyloidotic polyneuropathy, euthyroid hyperthyroxinaemia, amyloidotic vitreous opacities, cardiomyopathy, oculoleptomeningeal amyloidosis, meningocerebrovascular amyloidosis, carpal tunnel syndrome, etc. [provided by RefSeq, Jan 2009] (NCBI Entrez Gene Database, 7276)
Link: https://ncbi.nlm.nih.gov/gene/7276
